# HNF4A knockdown 96h A549

Organism: Homo sapiens
Source: Enrichr library L1000 Kinase and GPCR Perturbations
Set type: genes differentially expressed after knockdown, knockout, mutation or overexpression of the named gene
Resource: https://clue.io/

Up-regulated or higher (300):
LINC00588, CPLX2, HOXB8, MTUS2, DCHS2, DOT1L, NOX3, GLRA3, PDE12, NEU2, PDE6C, TNP2, THAP9, KRT19P2, KCNE1, NR2F6, HLA-DOA, NPBWR2, CNTNAP3B, PCDHB1, POU3F3, GRM7, FSCN2, FRK, LY6G6E,
TSPY1, ATP2B3, VENTXP1, SLITRK3, MTNR1B, PMS2P4, ZPR1P1, TSPAN2, IL3, SMIM14, MOCS3, RASAL2, ANKS1B, MYCT1, ETV2, GPR75, RRN3P1, GSC2, TRIM46, ZNF614, AGFG2, PCDHA6, OR2H1, ZNF749, ANKRD26,
GRID2, TLX2, H4C2, DPP3, UNC93A, BPY2, ADGRB3, CAPN10, OR7C1, C8orf44, IFNA6, RPL7, GDF11, IFNA2, TUB, GNAT3, COQ8B, CYSLTR1, MTMR8, TLX3, GCM2, HPS1, IGLV6-57, IFNA5, ZNF484,
PTH, UBTF, LGALS13, GHRHR, ZNF771, SEMA3D, ZNF549, PITPNM3, DELEC1, C5AR2, DPY19L1P1, MUSK, TRAV8-3, DRD3, ZNF81, DDR1-DT, TAPT1, BCAN, ATXN3L, SEMA4G, MCFD2, MTRF1L, PRX, SLC4A5, FCGR1A,
TBX6, DPY19L2P2, NAG18, KCNQ4, H6PD, WNT6, TAOK2, PTPN21, SLC25A42, ADRA1A, EXTL1, NUDT7, TEF, ZNF440, EMC1, NEUROG2, CDX4, CCAR2, MAPK4, MIR622, TBC1D22B, IL17A, ZNF407, OR3A2, LAMA1,
ADRA1B, TGFBRAP1, DCAF4, DCC, GK2, TOP3B, SRF, OR7A10, TRIM23, PRO2964, EPS15L1, MBL1P, ABCC5, FOXB1, RPA4, OR10H2, RBMXL2, GIP, OR2W1, LOC100130354, ZBTB33, FN3K, CBX2, AHCYL2, POFUT2,
PURG, PCDHGA1, ELP6, ZNF675, SLC8A1, PCDHGA3, NTN3, IMPG1, CHPF, CHRNB4, LOC100129648, PTTG2, ZNF41, KIF25-AS1, CCDC82, PBOV1, SMG7-AS1, WIZ, SP3P, KCNJ10, AANAT, RRAGB, BMP8A, ST8SIA2, CDH20,
RPS2, TPT1, ABCA4, FGF8, CHRNB3, PAPOLB, RPS28, GRIK4, SIGLEC8, TACR1, IFT54, H4C7, GRIK1, ABCA11P, S1PR2, SHH, OR2J2, DNAJC28, PCDHGA11, NHLH2, IL10, ESRRB, ZFP2, RPS15, KCNV1,
GEMIN7, CACNA1B, PAPPA2, SUGP1, HYDIN, DISC1, HNRNPA3P1, ZBTB7A, CTAGE11P, ZNF224, RPS13, GRIN2D, HR44, CRYBG2, GLRA1, SCRT1, MAU2, DMP1, H4C13, ERBIN, ADAM3A, METTL5, TTTY2, TK2, FSHB,
ZFR2, SSTR1, TACR3, FBXL8, CD209, LOC100131298, NOLC1, FOXD3, MAGEC3, DMC1, PKNOX1, CRYBA1, PDZD7, KLF8, PFKFB2, IFNA8, SCAND2P, PCDH9, HCRTR1, LOC51145, CMKLR2, LBX1, IGHV5-78, GARNL3, RXFP3,
H1-6, MLNR, OR2F1, TBX1, MED31, PHF24, RFXAP, ZFC3H1, AFAP1, HOXD12, IL4, ZNF674, XCR1, XYLB, H2AC4, DCAF7, SPATA31F2P, KCNIP2, LOC100287483, FLJ42627, ZNF234, CACNA1G, SCN7A, MTIF2, PCDH11X,
NPY2R, AMELY, ATXN8OS, OR2F2, PRM2, LENEP, OR2J3, LINC01558, NPHP1, CDX2, ZNF780B, CCDC40, AMELX, TAS2R9, ADRA1D, OMP, ZNF471, LOC57399, GDNF, SNTB2, LFNG, OTOF, TAOK3, PPP4R2, DRD4

Down-regulated or lower (300):
ABCC8, ABCF2, ABHD3, ACAD10, ACSM1, ADGRE3, ADM, AKAP6, ALOXE3, ALS2CL, ANKHD1, ANXA7, APAF1, ARHGAP45, ARMH3, ASIC4, ATG10, AUNIP, BANP, BICDL1, BIN3-IT1, BMP7, BORCS6, BRAF, BRD1,
BRD8, BRF2, BSN, BTN1A1, C13ORF41, C14ORF56, C1orf159, C1orf174, C1orf216, CACNG5, CALM3, CAPN11, CASZ1, CBLB, CCDC57, CCDC9, CCHCR1, CCIN, CCNJ, CCRL2, CDC25A, CDC25C, CDK5RAP1, CENPO, CFAP70,
CHRNA2, CHRNA6, CHRNA9, CIITA, CLEC4E, CLK3, CLP1, COPS8, COTL1, CREB3, CRYGB, CSNK1G1, CSNK1G2, CSNK1G3, CST8, CT55, CTLA4, CYP19A1, DCAF10, DCTN2, DDX47, DECR1, DHRS12, DHX29, DKFZP434A062,
DOHH, DOK2, DPYS, DRG2, DSTYK, DUX1, DYNLT3, E2F1, E2F2, ECH1, EMSY, EPB41L5, EPCIP, ERMAP, ERO1B, ETV7, F2RL3, FAM3A, FAM66D, FLJ11292, FLJ11710, FLOT1, FPR1, FPR3, FZR1,
GALK2, GDAP1L1, GJB1, GOLGA8G, GPATCH4, GPR22, GPR27, GRIP2, GSK3A, GUCA1B, HAUS5, HCG4B, HFE, HILPDA, HIVEP3, HJURP, HMGXB3, HOXB3, HTR6, HYAL3, ICA1, IFIH1, IL17RC, INKA2, INO80D,
INPP5E, INTS11, INVS, IPPK, IQSEC2, JPT2, KCNJ6, KDM4D, KIF15, KIF1C, KIFC1, KLF17P1, KREMEN2, KRT24, KRT84, KSR1, LAT2, LDB1, LGR5, LILRA1, LILRA3, LILRA6, LILRB3, LOC100506571, LOC100507284,
LOC100507424, LOC157627, LRRN2, LYRM9, MAP4K2, MBTPS2, MMP19, MOGAT2, MON2, MRNIP, MRPL17, MRPL49, MTHFR, MUC8, MXD3, MYH15, MYOZ3, NAA11, NAA80, NCAPH, NDST4, NDUFA9, NENF, NFKB2, NFRKB,
NIPSNAP1, NME1, NOCT, NR6A1, NSD1, NTSR1, NUBP2, NUDT18, NUP214, NUP54, OAZ3, OCLM, OR1F2P, OR5I1, OR7A17, P2RY1, PAGR1, PARP1, PCIF1, PDE11A, PEX16, PHC3, PHKA1, PIGA, PKD2L1,
PLA2G3, PLCB2, PLD1, PLD2, POLG, POLR2L, PPFIA3, PPP1R17, PRIM1, PRKAR2A, PRPSAP2, PSME2, PSPN, PTTG1, PUF60, PUM1, RANGAP1, RBL1, RBM22, RBM34, RBP3, RHBG, RMND5A, RMND5B, RNF122,
RPN1, RPP14, RPS10, RUNX2, SCN2B, SETD2, SIX5, SKP1, SLC24A1, SLC25A23, SLC25A32, SLC35A1, SLC5A2, SLC5A4, SLC5A5, SLC8B1, SNCG, SPAM1, SPMAP2, SPPL2B, SPR, SPRYD7, SPTA1, ST20, STX11,
STX17, SULT4A1, TAAR2, TAAR3P, TAB1, TBK1, TBL1Y, TCP10L3, TESMIN, TESPA1, TEX15, TFCP2, THAP10, TIMELESS, TMCO1, TMCO6, TMEM151B, TMEM242, TMEM97, TNFAIP2, TNFRSF9, TOP3A, TP63, TRAF2, TRAFD1,
TROAP, TTC12, TTC21B, TTC38, TTLL12, TUT1, UCP2, UMPS, UROD, USP29, VAMP7, VCPIP1, WDR59, WNT8B, ZDHHC7, ZNF205-AS1, ZNF221, ZNF280A, ZNF280B, ZNF286A, ZNF35, ZNF384, ZNF639, ZNF701, ZNF76
